BF-04-NQ13_1uM
Homo sapiens, Harmonizome dataset NIBR DRUG-seq U2OS MoA Box Gene Expression Profiles

Dose=1uM, Benzoic acid 6,6-dimethyl-3-(1,1,4-trioxo-1,2,5-thiadiazolidin-2-yl)-5,6,7,8-tetrahydronaphthalen-2-yl ester (Novartis, 17751500)

Link: https://pubchem.ncbi.nlm.nih.gov/compound/17751500
Set type: drug perturbation
Association: gene-drug perturbation associations by differential expression of gene following drug perturbation
Measurement: gene expression by RNA-seq

Increased expression (1):
CCNI
